Gene set: CRCGN015_MCF10A.TP53.M_24H:I10
Species: Homo sapiens
Database: Harmonizome dataset Carcinogenome Chemical Perturbation Carcinogenicity Signatures
Description: aroclor 1260 95.81 um perturbation at 24 h in MCF10A.TP53.M (Carcinogenome)
Set type: small molecule perturbation
Association: gene-small molecule perturbation associations by differential expression of gene following small molecule perturbation
Measurement: gene expression by L1000 assay

Increased expression (61):
HOXA5 TOMM34 AGL RAB11FIP2 CXCL2 RRS1 NRIP1 TIAM1 ACAA1 CCL2 DDX10 DCUN1D4 PDLIM1 TCEA2 CERK CREG1 RARRES1 MGST2 CAPN1 CXCL3 ALDH1A3 NFKBIA WIF1 DENND2D RPS6KA1
TCFL5 SAE1 UFC1 CASP7 DSG2 SCARA3 TMEM50A ADAMTS1 ATP1A4 SLC35F2 SLC35H1 TNFAIP3 BATF HBB UBXN2B CASK HOXA7 TPX2 HSPB1 COPS5 HOXA4 ALDH3A1 VAT1 TBC1D1 DHRS3
TSKU IGFBP6 AGR2 BPNT2 FUCA1 KCTD9 AKAP12 NUDT18 RRP8 BTN3A2 HLTF

Decreased expression (133):
UFM1, WASHC4, TXNDC9, HMG20B, PPP2R5E, G3BP1, HMGCR, KRT14, EXT1, MTERF3, SYN1, MTRF1, CIDEA, MAPKAPK3, KRT9, MRPS31, MFSD12, GPR22, HPN, CD79B, NOS1AP, MPPED1, H1-1, ACTN3, ZMYM2,
TAF2, KIF13A, ZCCHC10, PUS7L, TGFBRAP1, MED31, MICU2, KPLCE, CRBN, AIRIM, CALY, GH1, MAPK7, KCNQ3, CAPN10, FOXO1, NPIPA6, LSAMP, LHX3, ZNF573, KRT33A, ALOXE3, BPHL, SLC2A6, NR5A1,
WHR1, DNASE1L2, COQ8B, SYT13, OSBPL8, LIN7B, ARMCX1, TRPC7, GABRB2, KRT34, NLK, PDCL3, MTMR10, GML, SPRYD7, CDSN, AMH, PPIL6, PAEP, ALG11, GPALPP1, PHKG1, HBD, KDM3A, ETV3,
WBP4, COPE, ALOX12B, TDRD1, FGF16, GDAP1L1, AHDC1, PMCH, TUBA4A, SAPCD1, IMPACT, IL36R, MYBPC2, SERPINB7, KCNJ6, MYNN, MPC2, BET1, DUSP14, RFTN1, RNF25, ZNF132, STK38, NAT9, DOC2A,
DNAJA4, FLG, MRPS18C, GRPR, BLK, ZNF514, ANKRD1, CRHBP, LDAF1, CRB1, SCN4A, KCNK12, DMWD, RALYL, ERG, HOOK3, NOPCHAP1, STAB2, NPPB, CEMP1, VPS53, SPMAP2, MYOZ3, DRD5, BRINP1,
POU3F3, KRT16, RHBDF1, TMEM53, CRX, XPNPEP3, CLN8, EMC10
